Set: CPC006 HEPG2 6H-valdecoxib-177.6
Species: Homo sapiens
Database: Enrichr library LINCS L1000 Chem Pert
Set type: genes differentially expressed after treatment with a drug or compound
Resource: https://clue.io/

Up-regulated or higher (53):
- CREB1 (cAMP responsive element binding protein 1)
- CALY (calcyon neuron specific vesicular protein)
- BCKDK (branched chain keto acid dehydrogenase kinase)
- CEP76 (centrosomal protein 76)
- FOXF1 (forkhead box F1)
- C1orf35 (chromosome 1 open reading frame 35)
- CYP2A7 (cytochrome P450 family 2 subfamily A member 7)
- DHRS12 (dehydrogenase/reductase 12)
- REX1BD (required for excision 1-B domain containing)
- GOLGA1 (golgin A1)
- CPN2 (carboxypeptidase N subunit 2)
- DERA (deoxyribose-phosphate aldolase)
- PXMP2 (peroxisomal membrane protein 2)
- HBB (hemoglobin subunit beta)
- CRTC3 (CREB regulated transcription coactivator 3)
- AQP1 (aquaporin 1 (Colton blood group))
- GPR137 (G protein-coupled receptor 137)
- CCL25 (C-C motif chemokine ligand 25)
- KIF5C (kinesin family member 5C)
- CA4 (carbonic anhydrase 4)
- DSP (desmoplakin)
- SLC5A6 (solute carrier family 5 member 6)
- CDC40 (cell division cycle 40)
- HDAC6 (histone deacetylase 6)
- MSX1 (msh homeobox 1)
- ADH5 (alcohol dehydrogenase 5 (class III), chi polypeptide)
- REEP5 (receptor accessory protein 5)
- UTP14A (UTP14A small subunit processome component)
- KRT12 (keratin 12)
- HEMK1 (HemK methyltransferase 1, mitochondrial release factors N(5)-glutamine)
- GABRP (gamma-aminobutyric acid type A receptor subunit pi)
- LAP3 (leucine aminopeptidase 3)
- APOOL (apolipoprotein O like)
- CRY2 (cryptochrome circadian regulator 2)
- C5 (complement C5)
- BMP10 (bone morphogenetic protein 10)
- ELK4 (ETS transcription factor ELK4)
- ACO2 (aconitase 2)
- CARMIL1 (capping protein regulator and myosin 1 linker 1)
- CEP72 (centrosomal protein 72)
- DEFB1 (defensin beta 1)
- FERMT2 (FERM domain containing kindlin 2)
- CRBN (cereblon)
- AASS (aminoadipate-semialdehyde synthase)
- APBA1 (amyloid beta precursor protein binding family A member 1)
- ASRGL1 (asparaginase and isoaspartyl peptidase 1)
- CDH3 (cadherin 3)
- BCLAF1 (BCL2 associated transcription factor 1)
- FAM149B1 (family with sequence similarity 149 member B1)
- OXA1L (OXA1L mitochondrial inner membrane insertase)
- EIF1AX (eukaryotic translation initiation factor 1A X-linked)
- YJU2 (YJU2 splicing factor homolog)
- WASHC3 (WASH complex subunit 3)

Down-regulated or lower (29):
- OPRM1 (opioid receptor mu 1)
- CCL5 (C-C motif chemokine ligand 5)
- ADAP1 (ArfGAP with dual PH domains 1)
- HAUS7 (HAUS augmin like complex subunit 7)
- GATA3 (GATA binding protein 3)
- BCAT1 (branched chain amino acid transaminase 1)
- SLC26A1 (solute carrier family 26 member 1)
- CCND3 (cyclin D3)
- EGFR (epidermal growth factor receptor)
- LINC00115 (long independently transcribed non-coding RNA 115)
- ARHGAP28 (Rho GTPase activating protein 28)
- ASB1 (ankyrin repeat and SOCS box containing 1)
- RAP2A (RAP2A, member of RAS oncogene family)
- TMT1A (thiol methyltransferase 1A)
- LAMB4 (laminin subunit beta 4)
- ABL1 (ABL proto-oncogene 1, non-receptor tyrosine kinase)
- GINS2 (GINS complex subunit 2)
- IL21R (interleukin 21 receptor)
- ATP8B4 (ATPase phospholipid transporting 8B4 (putative))
- PLEKHH3 (pleckstrin homology, MyTH4 and FERM domain containing H3)
- DAXX (death domain associated protein)
- EHMT1 (euchromatic histone lysine methyltransferase 1)
- ALDOA (aldolase, fructose-bisphosphate A)
- NPRL3 (NPR3 like, GATOR1 complex subunit)
- CA12 (carbonic anhydrase 12)
- CCL18 (C-C motif chemokine ligand 18)
- PMVK (phosphomevalonate kinase)
- DDB2 (damage specific DNA binding protein 2)
- CDC16 (cell division cycle 16)
